# Practical Alignment Algorithms Calling GSE110114 1

Organism: Homo sapiens
Source: Enrichr library RNAseq Automatic GEO Signatures Human
Set type: genes differentially expressed between conditions of a GEO RNA-seq study

Up-regulated or higher (250):
ABCA10, ABLIM3, AC002310.11, AC110615.1, ADRA1B, AFMID, AK5, ALDH3A1, AMT, ANG, ANKRD13C-DT, ANTXRL, ANXA3, AQP7, AR, ARHGEF33, ARL4A, ASTN1, BAG1, BAMBI, BPIFB2, BRINP2, C11orf52, C14orf180, C16orf89,
C19orf18, C1orf21, C1orf56, C20orf96, CA4, CABLES1, CAMTA1, CAPNS1, CBY1, CCN6, CD164L2, CDC20P1, CDRT4, CECR7, CFAP43, CFAP65, CFAP96, CHKA, CITED1, CLBA1, CLDN23, CNGA1, CNIH3, CPHL1P, CREB5,
CTB-102L5.4, CTC-359D24.3, CTNNBIP1, CTSF, CTSV, CYB5R2, CYP4B1, CYP4F22, DAP, DAPL1, DCST2, DEFB132, DHRS12, DLK1, DMKN, DRD2, DUSP15, EBPL, ECHDC2, EFNA1, EGLN3, EIF3F, ENDOV, ENTREP1, EPHX2,
FAHD2B, FAHD2CP, FAM156B, FAM43B, FAM86B3P, FANK1, FCN2, FGFR2, FNDC4, FOLR1, FRMD1, FUZ, GAL, GDF10, GGT2P, GGT3P, GGTLC5P, GHR, GJB1, GJC3, GLB1L2, GPR143, GPX2, GSTM2, GYG2,
HEBP1, HEPACAM2, HES1, HLA-J, HLF, HOXA10, HOXA3, HOXA4, HOXA5, HOXA9, HOXC9, HPSE2, HSBP1L1, HSPB2, HSPB7, HYI, IGSF21, IMMP2L, IRX2, IRX4, IRX6, KCNIP3, KCTD1, KLK10, KLK3,
KLK6, KRT17P2, LDAF1, LEP, LGALS7, LIMCH1, LINC02572, LYSMD4, MARCHF11, ME3, MESP1, MGST1, MLXIPL, MOCS1, MOK, MPPED1, MPST, MROH7, MSRA, MST1L, MT1JP, MYBPC1, NCAM1, NDP, NECAB1,
NECAB2, NEDD4L, NENF, NFIA, NFIB, NKAPL, NLRP13, NLRP5, NLRP8, NOSTRIN, NOVA1, NPAS3, NXNL2, OLFML2A, OR2A9P, PCBD1, PCDHB7, PCK1, PDE9A, PDGFA, PENK, PERP, PHF13, PHGDH, PHGR1,
PHYHD1, PIP, PKD1L2, PLA2G3, PPP1R14A, PPP1R1A, PPP1R1B, PRELID2, PRSS16, QDPR, RAB34, RAB40B, RAI2, RBP1, RBPMS, RCN1P2, RFX6, RGN, RHOV, RNASE4, RP11-467J12.4, RP11-795F19.5, RP11-96C23.11, S100A2, SAMD13,
SCGN, SCNN1B, SDR16C5, SEC14L2, SERGEF, SERHL2, SERPINA11, SGK2, SH3RF2, SHISA2, SLC16A9, SLC22A4, SLC25A27, SLC26A3, SLC29A4, SLC7A3, SLC7A4, SMIM10L2B, SNRPN, SP5, SPATA4, SYN2, TACC2, TDRP, TENT5B,
TFAP2B, TMC5, TMEM139, TMOD1, TPD52L1, TPRG1L, TPSG1, TRMT9B, TRNP1, TRPV6, TSLP, TSNAXIP1, TTLL1, TUSC1, TWIST2, UCP1, VEGFC, VLDLR, VSIG2, WSCD2, ZACN, ZDHHC11B, ZNF204P, ZNF300P1, ZNF433

Down-regulated or lower (250):
IPCEF1, SCIMP, CEMIP, FOXN2, UTS2, TRANK1, RASSF2, ITGAL, EVI2B, SLA, BCL11B, KLHL6, DOCK10, GIMAP3P, LYZ, TRBJ1-3, CASP8, HLA-DPA1, ST8SIA4, IL2RA, STAT1, TRAV38-2DV8, CAMK4, TRAV17, CYFIP2,
TRAV16, CD101, TRAV2, IGLV8-61, TRAV12-2, TRBV4-3, ARHGAP30, ITK, PLA2G2D, TRGV3, TAGAP, HLA-DOA, CYBB, PRKCQ, TNFAIP3, TOX, TRBJ1-1, PTPN22, TRAF3IP3, HCLS1, SLCO5A1, IGKV3-11, PTPRJ, TRAV41, LPXN,
ITGA4, TRBV5-1, LAMP3, MX1, ZNF831, TRBV6-1, CD3G, GBP1, GPR171, BTN3A3, LCP1, THEMIS, IGKV1D-39, CCL5, XAF1, NLRC3, TRBV29-1, SAMD9L, SCML4, LCP2, TRGV5, CXCR6, OAS2, IGHV3-30, SLAMF8,
CCR8, FTH1P22, CCN4, IGKV3-20, HLA-DMB, IGLV3-19, CD38, PLEK, TRBV20-1, CH17-60O17.5, CXCL13, TRGV9, TRGV4, TRBV2, TRBJ1-4, SEL1L3, TRBV11-3, CXCR4, EOMES, IRF9, TRAT1, IGKV4-1, PATL2, IGKV1-27, SLFN12L,
IGHV3-21, TRIM22, IL7R, F5, GFI1, FMNL3, CDC42SE2, GIMAP6, TIGIT, SLA2, CYTIP, SLAMF1, GBP5, LAX1, DGKA, CXCL10, BTN3A2, STK4, SNX20, NELL2, TRBV10-1, JAKMIP1, EPSTI1, DAPP1, RP11-408E5.4,
GZMB, TRBJ1-6, RP11-402J7.2, ADCY7, RGS1, IFI44L, TRAV36DV7, CD226, FYB1, ST6GAL1, TRAV13-1, TRAV22, HLA-DQB2, WIPF1, IGLV3-1, SP140, CD8A, PTPRC, RFX5, ST3GAL1, ACTR3, IGKC, XCR1, PYHIN1, ZBED2,
MARCHF1, SEPTIN6, PAG1, TRAC, CXCL9, TRAV8-6, CCR2, NCKAP1L, RASSF5, TAP1, TRAV38-1, FCRL6, CD48, TENT5C, PRKCB, TESPA1, CD96, CTLA4, CCR5, GRAP2, IGHG1, TRBV10-3, SELL, TRBJ1-5, HLA-DRA,
SLFN5, SLAMF6, IGKV1-33, ATM, CRTAM, CD2, LRRC15, SAMD3, IGKV1-9, TRAV19, IGHV3-43, FCRL3, PIK3CG, KLRC4-KLRK1, AOAH, PIM2, TRAV21, GVINP1, TRGV7, CARINH, IRF1, SULF1, TRBV12-4, HLA-DQA1, TRAV26-1,
GPRIN3, TRBV4-1, GBP4, CD84, FCRL5, TLR6, ADA2, IL10RA, CD3E, IGHV4-59, ETS1, WARS1, TIFAB, SLAMF7, ACTR2, TFEC, CHST11, UBD, CCR4, IKZF1, BTN3A1, IGKV1-12, CD53, MPEG1, TRAV23DV6,
ICOS, IKZF3, TRAV8-3, CHRNA6, P2RY10, IGKV1-5, DOCK2, PRDM1, IGHV3-23, PIK3AP1, PLA1A, BIN2, IL2RG, SIRPG, BIRC3, CD3D, SLC7A6, CCR1, APOBEC3G, PARP14, PTPN7, EMB, TRIM69, BTN2A2, DOCK8

Study: GSE110114
